# KYNU

Organism: Homo sapiens
Source: Harmonizome dataset LINCS L1000 CMAP CRISPR Knockout Consensus Signatures
Set type: gene perturbation
Association: gene-gene associations by differential expression of gene A following perturbation of gene B
Measurement: gene expression by L1000 assay

kynureninase. Kynureninase is a pyridoxal-5'-phosphate (pyridoxal-P) dependent enzyme that catalyzes the cleavage of L-kynurenine and L-3-hydroxykynurenine into anthranilic and 3-hydroxyanthranilic acids, respectively. Kynureninase is involved in the biosynthesis of NAD cofactors from tryptophan through the kynurenine pathway. Alternative splicing results in multiple transcript variants. [provided by RefSeq, Nov 2010] (NCBI Entrez Gene Database, 8942)

Increased expression (250):
MAP7, FABP4, S100P, S100A8, PERP, LTF, S100A9, TFF1, CD36, AK1, ESRP1, SCGB2A1, LOX, MBL2, NNMT, SKAP2, LXN, DCN, THBS1, GUCY1A1, KLF6, GREM1, POLR2D, LIMCH1, TOX3,
PROM1, CXCL12, LRRC15, MFAP5, CA2, TPM4, NEBL, EHF, PPARG, CSTA, INHBA, INSM1, KRT19, GNG11, CEL, SFRP4, PSCA, HBB, KCNE4, ATF3, ADH1B, TPPP3, TSPAN1, COL10A1, ETS2,
SCGB1D2, COMP, EPYC, EPCAM, CHAC1, AKR1C3, CLDN7, F2RL1, HMGCS2, SERPINB5, ADIPOQ, CD52, TBC1D8, ELANE, HPGDS, CXADR, CXCL14, ASPN, S100A12, GALNT3, COG7, TSPAN13, TNFAIP6, SLC38A2, MNDA,
PTER, KHDRBS3, KRT7, MLF1, ADAM28, BBOX1, ICA1, RAB32, TPD52L1, SLC5A6, CYBA, SPON1, CYP2J2, ACYP2, DSP, FBLN5, CLC, DNMT3A, FABP5, TFRC, CKS2, SLC1A3, PHACTR2, TMEM47, SHTN1,
GPX1, ACKR3, BHLHE41, ASS1, DAB2, ANXA3, ZDHHC6, SLC39A8, SELENOT, PDLIM3, SMPDL3A, FCER1A, FIS1, MAP3K5, PODXL, THBS4, YPEL5, CCN5, ECM2, COX7A1, SLC44A4, RGCC, PRTN3, ADAMTS1, GCH1,
AGTR1, MAFF, NUAK1, KDELR3, CYB5A, ACOT13, PLA2G2A, CEACAM8, S100A14, SH3BGR, VAMP8, PDE4DIP, ZDHHC11, TIMP3, AMDHD2, NOX4, RGS1, SNAI2, UPK1B, NPR3, TNNC1, EVI2A, HSBP1, EGR1, CLIC5,
MALL, PLXNC1, SLC1A1, PPP1R15A, PAPSS2, CYTIP, DPYSL2, TFEC, ADRA2A, MSRB2, HEBP2, THBS2, CST7, MS4A4A, LGALS13, MB, THBD, BZW1, PCK1, CREM, LRRC1, SEPTIN11, RNASE1, ENTPD3, BEX4,
BUD31, RCAN1, PEX7, MECOM, CALD1, SEL1L3, EMX2, DUSP1, PLA2G4C, SERPINB1, POLR2I, CLDN3, SLC38A1, DCK, CDH1, VCAM1, CD69, TARP, SRSF10, PPP1CA, SGK1, MARCKS, CST1, SLC17A5, TMPRSS4,
ATP2C2, CDH11, SUGCT, LRP2, SF3B5, TFF3, MMP3, B3GALNT1, AKAP9, MIR22HG, AZGP1, CAMP, MMP9, SLC27A2, ZNF165, PLAAT3, SLCO4A1, PHYH, TRAPPC2L, CILP, AEBP1, CLDN4, CSF2RA, UGT2B28, BAG1,
CD34, GPR37, PDZK1, S100A7, SPINT2, KLF4, REEP5, TM4SF1, LPAR1, ADM, HNMT, DEFA4, CXCL8, HLA-DQA1, RETREG1, ZNF652, KLF2, SEMA3B, ARPC4, RHOBTB1, RPL26L1, PLEK, SLC9D1, IRF6, ABLIM1

Decreased expression (250):
IGFBP5, RPS4Y1, FGFR1, CADM1, MT1X, MT1H, SFTPB, SSBP2, MT2A, CRYBG1, MT1HL1, MT1G, MYBL1, KCNJ16, MT1E, PRKCA, ARG2, TM9SF3, IGF2BP3, HS2ST1, DMD, TKTL1, CX3CL1, TMX4, LRP4,
FEZ1, A2M, PCP4, ITGA3, PHLDA1, PDE4A, NCAM1, AGRN, MMP7, AKR1B10, CREB3L2, NID1, SFTPA2, EIF5B, SYNGR3, FGG, PTCH1, IFI16, ENTPD1, SIRT3, TSPAN7, EIF1AY, GAD1, PNMA8A, BST2,
SLC7A8, MGP, SFTPC, CCDC47, SLC24A3, LEF1, IFITM1, DMBT1, SLC6A8, ACAT2, HAL, DNMBP, CAV1, DPYD, SHCBP1, CASP10, LPAR6, DEFA5, TIMP1, C1QL1, RERE, SH3BGRL, RRAGA, LGALS3, ZFP36L1,
IKBKE, NFIB, TNFSF10, PDZK1IP1, GNE, NES, SOBP, RRS1, FBP1, SLC16A2, KAT2B, CD70, NBPF10, CSRP3, SSX1, GANAB, ETV5, HELLS, C4BPA, ADGRL2, SLC6A14, TRIB3, KANK2, ARHGEF40, PLD3,
TENM1, NUCKS1, SOAT1, SEMA4C, RELB, TBL1X, NFATC3, PTBP2, BCHE, PDGFC, ALDH1A2, CFI, FAXDC2, NCAPD3, NOTCH2, SIDT2, WIF1, ALDH9A1, TNS1, IGFBP1, NDRG3, GSPT2, OLFM4, IL27RA, TMEM35A,
NETO2, TMEM106B, KCTD14, RFC5, LPIN2, LGALS3BP, SRSF11, FGA, CCNF, DUOX2, SMS, TTI1, G6PD, LMO3, HMG20A, MAN1C1, CPOX, NUDT4, ENO2, CHSY1, SNX1, CDK13, PRKDC, TRIM68, ARMCX2,
AMPH, GABBR1, HNRNPA0, RCBTB2, OPN3, WNT5B, SPEN, MATN2, ATP6V1D, CFTR, KCTD12, DROSHA, MPHOSPH9, SPARC, NIBAN1, LYPD1, PDE8B, NFIC, MPPED2, METRN, KDM5D, CDK5RAP3, AHNAK, LSM5, TRAF4,
RRBP1, ARL4A, FXYD2, ARHGAP6, MKRN1, RFC3, BMP4, COCH, MAOA, MACF1, ACO1, CD40, ATP1A1, GSDME, C9, GBP2, RHBDF1, PCTP, CACNG4, JADE3, CHST3, RRAS2, DCXR, SRRM2, EIF2AK2,
PKP1, RAC1, TAF15, IL1RAP, TGOLN2, ST6GAL1, SORL1, MAGEA12, TNFSF13B, SMG7, ARID5B, SLIT1, RFNG, BCL3, SYNM, NFAT5, GCLC, NELL2, WNT5A, LOC283683, PMEPA1, FLRT3, OAS2, CDH10, CDC50A,
PLCB3, VCL, FAM110B, SMARCA1, MPP1, NCF2, ZNF217, ACP3, MMP16, HLA-DRB6, LUC7L2, REG3A, SFRP1, RNASET2, SCGB1A1, SECISBP2L, NACC2, THOC2, CREBBP, PSPC1, QTRT1, LAMC1, NUP133, CD4, MARCHF8

Link: https://ncbi.nlm.nih.gov/gene/8942
